Organism: Homo sapiens
Source: Enrichr library LINCS L1000 Chem Pert Consensus Sigs
Set type: genes differentially expressed after treatment with a drug or compound
Resource: https://maayanlab.cloud/sigcom-lincs/#/Download

Up-regulated or higher (242):
ACAA2, ACACB, ACTA2, ADD3, ADNP, AKR1B10, AKR1C1, AKR1C2, AKR1C3, ALDH5A1, ALDH6A1, ANXA6, APEX1, APOD, AQP3, ARMCX2, ASF1A, ASNS, ASPM, ASS1, ATP2A3, ATP5MC2, AUH, AURKA, AURKB,
AUTS2, B4GAT1, BDH1, BDH2, BGN, BRD8, BSCL2, BSG, BTG1, BUB1, C2CD5, CA12, CAT, CBS, CBX5, CCNA2, CCNB2, CCNF, CCNG1, CCNG2, CDC20, CDC25B, CDKN1B, CDKN2C, CELSR2,
CENPE, CENPF, CHAC1, CIRBP, CNPY2, COG7, COL1A2, COL3A1, CP, CPE, CPS1, CRABP1, CSAD, CTCF, CTSD, CTSK, CXCL12, CYBA, CYP1B1, DBP, DDIT4, DHFR, DLGAP5, DNAJC12, DUT,
EGFL6, EIF4B, ELANE, EPHX1, ERBB3, ERP29, ETFB, FMOD, FOXO4, FRZB, FUS, GANAB, GAS1, GOLGA8A, GOLGA8H, GPI, GPM6B, GPX2, GSTT1, HDAC6, HLTF, HMG20B, HMGB2, HMGN3, HMGN5,
HMMR, HNMT, HNRNPH3, HOXA5, HSD17B11, ID2, IDH1, IGFBP4, IGFBP5, IRS2, IRX5, ISOC2, ISYNA1, JADE2, JUP, KAZN, KIF11, KIF14, KIF15, KIF20A, KIF22, KRT14, LANCL1, LDB2, LGALS3BP,
LONP2, LSM8, LUM, MAGED2, MARCKS, MCM3, MGP, MID1IP1, MRPS16, MRTFB, MSL1, MYLIP, MZB1, NCOA2, NDC80, NEBL, NEFH, NEK2, NFIL3, NID2, NPIPB3, NPY1R, NQO1, NR0B1, NRCAM,
NTRK2, NTS, NUCKS1, NUMA1, NUPR1, NUSAP1, OBSL1, OGT, OIP5, OLFM1, OLFML3, OXA1L, PAN2, PBX1, PCK2, PCMTD2, PCNA, PCSK1, PDCD4, PDGFD, PDIA3, PEBP1, PELI2, PHGDH, PHIP,
PIK3C2B, PIK3R3, PILRB, PLK1, POSTN, POU2AF1, POU4F1, PPFIBP2, PRDX2, PRTN3, PSAT1, PSRC1, PTTG1, QTRT1, RBM23, RBM34, RET, RETREG2, RNASET2, ROBO1, RXRA, S100P, SCGB1D2, SCGB2A2, SELENBP1,
SELENOP, SEPHS1, SERPINB4, SH3BGRL, SH3GL2, SHMT2, SLC25A6, SLC2A10, SLC35E2B, SLC38A2, SLC39A6, SLC7A8, SMARCC2, SNX1, SOX4, SPAG5, SPG11, SREBF1, SUV39H1, TARBP1, TBC1D16, TBL1X, TDO2, TECR, TENT5A,
TFF1, TMEM135, TMT1A, TOB1, TOP2A, TPD52L1, TRMT5, TROAP, TSC22D3, TSKU, TTK, TWIST1, UBE2C, XBP1, XYLT1, ZHX2, ZMYM3

Down-regulated or lower (246):
ACOT9, ADAM19, ADAM9, ADAMTS1, ADORA2B, ADRB2, AHNAK2, AKAP12, ALCAM, ALDH1A3, AMIGO2, ANXA1, ANXA3, ANXA5, AREG, ARHGAP29, ATF3, ATP6V1D, AXL, BDNF, BIN1, BNIP3, BTG3, C3, CARD10,
CAV1, CAV2, CAVIN1, CCL20, CCN1, CCN2, CCND1, CD44, CD55, CD9, CDC42EP3, CDCP1, CHIC2, CKB, CLTB, CNN3, CORO1C, CPA4, CRY1, CSRP1, CST6, CTNNAL1, CTSZ, CXCL2, CXCL3,
CXCL8, DDX21, DEGS1, DES, DKK1, DLC1, DRAM1, DST, DUSP14, DUSP3, DUSP5, DUSP6, EFNB2, EGFR, EHD4, EIF1AY, EIF5A, ELK3, EMP1, EMP3, ENC1, ENO2, EPHA2, EREG, EZR,
F2R, F2RL1, F3, FERMT2, FHL2, FILIP1L, FJX1, FKBP14, FLNC, FOSB, FOSL1, FSTL1, G0S2, GADD45A, GEM, GLIPR1, GLRX, GLS, GNG12, GPRC5A, GSTO1, HACD1, HBEGF, HDAC9, HK1,
HMGA2, HOPX, HPCAL1, HSPB1, HSPB8, IFT57, IGF2BP3, IL11, IL18, IL6ST, IL7R, ILK, INHBA, ISG15, ITGA5, ITGA6, JMJD6, JUN, KCTD12, KCTD5, KDM5D, KLF10, KLF6, KLF7, KRT18,
LAMC2, LGALS1, LIF, LIMS1, LPXN, LRRC59, LY86, LYZ, MAFF, MAP4K4, MAP7D1, MET, MGLL, MICA, MICAL2, MICALL1, MLF1, MMP19, MX1, MXRA7, MYC, MYL12A, MYOF, NPC1, NT5E,
ODC1, OGFRL1, OXSR1, P4HA2, PANX1, PDGFA, PDLIM2, PDLIM4, PDLIM5, PDP1, PEA15, PFKFB3, PGC, PHLDA1, PHLDA2, PLA2G2A, PLAC8, PLAT, PLAU, PLAUR, PLEK2, PLK2, PLK3, PMAIP1, PNP,
PPP1R15A, PRKAG2, PRKCA, PTGS2, PTX3, PXN, RAB32, RAB3B, RALA, REXO2, RGS4, RHOC, RIPK2, RPS4Y1, RRAD, RRAS, RTN1, S100A10, S100A2, SACS, SAMD4A, SAT1, SDC4, SEC23A, SEMA3C,
SERPINB6, SERPINB7, SERPINE1, SERPINE2, SLC43A3, SMAGP, SMS, SMTN, SMURF2, SPRY4, SRPX, STC1, STK17A, STK39, TACC2, TFPI2, TGFA, TGFB1I1, TGFBI, TGM2, THBS1, TIGAR, TM4SF1, TMBIM1, TMEM158,
TNFAIP3, TNFRSF12A, TPM1, TPPP3, TPST2, TSC22D2, TSPAN5, TUBB2A, TUBB6, TUFT1, TXNRD1, UAP1, UGCG, UPP1, VCL, VEGFC, WDR1, WIF1, WSB2, YRDC, ZBTB18

Gene set: Fostamatinib
